Organism: Homo sapiens
Source: Harmonizome dataset CMAP Signatures of Differentially Expressed Genes for Small Molecules
Set type: small molecule perturbation
Association: gene-small molecule associations by differential expression of gene following small molecule perturbation
Measurement: gene expression by microarray

Increased expression (100):
ADGRL1, AKR1B1, ALDH2, ALK, ANGPTL2, AOX1, AP2A2, ARHGEF17, B9D1, B9D2, BCORL1, BTBD8, C6orf47, CACNA1I, CAMK4, CAPZB, CASP10, CD47, CDC14A, CEACAM5, CEND1, CHI3L1, CILK1, COBLL1, COL1A1,
COL5A2, DEPDC5, EFNB3, EPHB2, FAM171A1, FAT4, FBXO21, GABBR2, GAD1, GGT1, GPR27, H2AX, HBEGF, HCN2, HPX, HSPG2, IGKV1D-13, KCNMA1, KCNMB1, KMT2A, LINC02249, LINC03124, LPCAT4, LRRFIP1, LTB4R,
MALL, MEFV, MICALL1, MID1, MINDY3, MLLT10, MMP25, MPPE1, MXD4, MYCNOS, MYL10, NEUROD6, NF2, NME5, OMG, PCDHB3, PCNX1, PER3, PLTP, PLXNB3, POLM, PRDX2, PTPN22, RASIP1, RIN1,
RNASEH1, RORC, SEMA3G, SH3BP2, SH3GL3, SLC17A4, SLC17A7, SLC1A1, SLC48A1, SLC52A1, SNX13, SOX21, SPON1, SRSF5, SSPN, TAF6L, TBXA2R, TRIB2, TUBA3C, UBOX5, URB1, VDR, WHRN, WNT16, ZFHX2

Decreased expression (98):
A2M ABCC2 ACTL8 AKR1B10 ANKRD2 AOC2 B3GNT4 BAHCC1 BET1L BRINP2 BTF3P12 C14orf93 C8ORF60 CFAP45 CFAP69 CHRNA10 CLBA1 CLCA1 CNTNAP1 CPB2 CRMP1 CRYBB2P1 CYP26A1 DAAM2 DBF4B
DENND5B DHX35 DNAJA4 DRC3 EPX ERC2-IT1 EXOSC1 FADS2 FFAR2 FGF22 GNG13 GPR22 GSTT4 GTF2A1 H1-3 H2BC17 H3C6 H4C1 HIVEP3 HMOX1 HOXB2 HOXB6 HOXD11 HS3ST2 IBSP
IFIT1 IL11RA IL20RA IQSEC2 KCNS1 KLF13 KRT83 LEFTY1 LOC100131510 LOC79999 LTBP2 LTC4S MANBA NAG18 NELL2 NIPAL2 NLRX1 NNAT OCA2 ONECUT2 PARP3 PDK4 PIN1P1 PIPOX PLPPR1
PRDM14 PRKAB2 PTPRM PXDC1 PYHIN1 RASSF2 RNF122 RPA4 SCUBE3 SDC3 SIPA1 SLC2A9 SLC5A1 SNTA1 STEAP4 TAGLN3 TBX19 TNS2 VIM VPS9D1 XDH ZBTB44 ZMAT4

Set: chlorogenic acid-4142
